# Procainamide (hydrochloride)_HOP62

Organism: Homo sapiens
Source: Harmonizome dataset Tahoe Therapeutics Tahoe 100M Perturbation Atlas
Set type: drug perturbation
Association: gene-drug perturbation associations by differential expression of gene following drug perturbation
Measurement: gene expression by RNA-seq

Procainamide (hydrochloride) perturbation in HOP62 cell line (Tahoe Therapeutics)

Increased expression (100):
- HSP90AB1 (heat shock protein 90 alpha family class B member 1)
- TRIO (trio Rho guanine nucleotide exchange factor)
- ENO1 (enolase 1)
- UACA (uveal autoantigen with coiled-coil domains and ankyrin repeats)
- GBE1 (1,4-alpha-glucan branching enzyme 1)
- HSP90AA1 (heat shock protein 90 alpha family class A member 1)
- ANKRD12 (ankyrin repeat domain 12)
- FAM13A (family with sequence similarity 13 member A)
- CXCL8 (C-X-C motif chemokine ligand 8)
- TOP2A (DNA topoisomerase II alpha)
- P4HA1 (prolyl 4-hydroxylase subunit alpha 1)
- SETD5 (SET domain containing 5)
- FNDC3B (fibronectin type III domain containing 3B)
- GOLGA4 (golgin A4)
- ASPH (aspartate beta-hydroxylase)
- VIM (vimentin)
- KCNMA1 (potassium calcium-activated channel subfamily M alpha 1)
- PTK2 (protein tyrosine kinase 2)
- RNF145 (ring finger protein 145)
- MSN (moesin)
- HNRNPU (heterogeneous nuclear ribonucleoprotein U)
- ANKRD11 (ankyrin repeat domain 11)
- AKAP12 (A-kinase anchoring protein 12)
- LRRFIP1 (LRR binding FLII interacting protein 1)
- PPFIBP1 (PPFIB scaffold protein 1)
- RPS12 (ribosomal protein S12)
- CENPF (centromere protein F)
- CALM1 (calmodulin 1)
- MYO10 (myosin X)
- NPM1 (nucleophosmin 1)
- RPS2 (ribosomal protein S2)
- NUCKS1 (nuclear casein kinase and cyclin dependent kinase substrate 1)
- RPS6 (ribosomal protein S6)
- MAP4K4 (mitogen-activated protein kinase kinase kinase kinase 4)
- LAMB3 (laminin subunit beta 3)
- PRRC2C (proline rich coiled-coil 2C)
- ITGA2 (integrin subunit alpha 2)
- PLOD2 (procollagen-lysine,2-oxoglutarate 5-dioxygenase 2)
- CTNNA1 (catenin alpha 1)
- PTPN14 (protein tyrosine phosphatase non-receptor type 14)
- RNMT (RNA guanine-7 methyltransferase)
- DTNA (dystrobrevin alpha)
- SIPA1L3 (signal induced proliferation associated 1 like 3)
- MT2A (metallothionein 2A)
- PITPNC1 (phosphatidylinositol transfer protein cytoplasmic 1)
- VMP1 (vacuole membrane protein 1)
- KTN1 (kinectin 1)
- RPS8 (ribosomal protein S8)
- DST (dystonin)
- STC1 (stanniocalcin 1)
- LDHA (lactate dehydrogenase A)
- NAP1L1 (nucleosome assembly protein 1 like 1)
- RRM2 (ribonucleotide reductase regulatory subunit M2)
- TPI1 (triosephosphate isomerase 1)
- BTG1 (BTG anti-proliferation factor 1)
- FOSL1 (FOS like 1, AP-1 transcription factor subunit)
- RBM39 (RNA binding motif protein 39)
- DDIT4 (DNA damage inducible transcript 4)
- RPL21 (ribosomal protein L21)
- ZNF292 (zinc finger protein 292)
- SET (SET nuclear proto-oncogene)
- PABPC1 (poly(A) binding protein cytoplasmic 1)
- ANXA5 (annexin A5)
- RRBP1 (ribosome binding protein 1)
- TMF1 (TATA element modulatory factor 1)
- NUP58 (nucleoporin 58)
- BNIP3 (BCL2 interacting protein 3)
- ELL2 (elongation factor for RNA polymerase II 2)
- SEPTIN7 (septin 7)
- KIF5B (kinesin family member 5B)
- RPL37A (ribosomal protein L37a)
- JARID2 (jumonji and AT-rich interaction domain containing 2)
- RPL11 (ribosomal protein L11)
- TPM3 (tropomyosin 3)
- NAV1 (neuron navigator 1)
- UBA6 (ubiquitin like modifier activating enzyme 6)
- PGK1 (phosphoglycerate kinase 1)
- ATP13A3 (ATPase 13A3)
- SPAG9 (sperm associated antigen 9)
- RPLP2 (ribosomal protein lateral stalk subunit P2)
- PPP1R15A (protein phosphatase 1 regulatory subunit 15A)
- SMC4 (structural maintenance of chromosomes 4)
- JMJD1C (jumonji domain containing 1C)
- CALM2 (calmodulin 2)
- RACK1 (receptor for activated C kinase 1)
- APBB2 (amyloid beta precursor protein binding family B member 2)
- B2M (beta-2-microglobulin)
- H1-2 (H1.2 linker histone, cluster member)
- YWHAE (tyrosine 3-monooxygenase/tryptophan 5-monooxygenase activation protein epsilon)
- UBE2E2 (ubiquitin conjugating enzyme E2 E2)
- NFE2L1 (NFE2 like bZIP transcription factor 1)
- BZW1 (basic leucine zipper and W2 domains 1)
- BNIP3L (BCL2 interacting protein 3 like)
- VAPA (VAMP associated protein A)
- NAV2 (neuron navigator 2)
- MIS18BP1 (MIS18 binding protein 1)
- TEAD1 (TEA domain transcription factor 1)
- VEGFA (vascular endothelial growth factor A)
- RNF24 (ring finger protein 24)
- TAS2R14 (taste 2 receptor member 14)

Decreased expression (100):
FN1, GAPDH, SERPINE1, HSPA5, HMGA2, LOX, IGF2, LOC112694756, EGR1, VCL, COL5A1, CD44, HSP90B1, PHLDA1, ACTN4, COL6A2, CANX, FTH1, P4HA2, SLC38A2, TIMP1, TMSB10, HERC4, IER3, PCBP3,
OSMR, COL6A3, AHNAK, FLNA, BICD1, SLC6A6, IGFBP3, RPS24, FTL, ITGA3, RASA3, NABP1, CD55, RPL35A, PALLD, CCND1, PDLIM5, SETX, PNRC1, HDLBP, SEPTIN9, TGFB1, AFF4, PLEC, JUN,
PJA2, INTS6, STK10, HUWE1, RPS6KC1, FNDC3A, TXNRD1, FSTL1, SEMA4B, GOLGA3, GNB1, ARF1, IL11, FOSB, EEF1D, RNF213, PDIA4, CMIP, GFPT2, COPA, RALY, PTMA, ICAM1, PDE10A, MT1X,
UBC, PPARD, SFTPA2, LMAN1, EXT1, EGFR, COPB2, TNNC1, ZCCHC7, SPOCK1, RAP1B, PDCD6, SCD, THBS2, SLC9D1, DUSP6, VAV2, GPR107, L1CAM, CLIC4, METTL15, NIBAN2, SPRY4, DYNC1H1, WDR45B
